Organism: Mus musculus
Source: Enrichr library RNAseq Automatic GEO Signatures Mouse
Set type: genes differentially expressed between conditions of a GEO RNA-seq study

Up-regulated or higher (250):
Gm45062, Lrrc4c, Avil, Zpr1, Casp4, Cfap96, Angptl2, Gm17132, Mertk, Pde4d, Fut8, Chpf, Gm15746, Lama1, Fam171b, Pilra, Inafm1, Fdxr, Tanc2, Tlr4, Peak1, Hapstr1, Skida1, Plpp6, Flacc1,
Mplkip, Tmem71, Fabp7, Pla2g4a, H4c8, St8sia3, Rcbtb1, Gm20523, Slc18a1, Zfp971, Gm42718, Dmpk, Tmem25, Tmem181b-ps, Cpeb3, Fmo4, Gan, Mogat2, Slc39a5, Rasa4, 9930111J21Rik2, Rasl10b, Hipk2, Omd, Cyth4,
Il17rb, H2bc6, Slc2a5, Stard9, Rgl1, Gm17131, Nedd9, Rapgefl1, Nipsnap2, Fosl2, Odad3, Cyp2b9, Pla2r1, Srpx2, Oas2, Zfp809, Ifi209, Mup-ps19, Il21r, Slc17a1, Oas1g, Atp11a, Tbc1d1, Cd300a, Rbbp6,
Slc12a6, Cdc25b, Hspa1a, GM9864, Ssbp4, Pde1a, Ifi27l2b, Slc34a2, Serpinb1a, Tgfbr2, Prdm16, Lrtm2, Camk2b, Cd300ld, Peli2, Insr, Hmgn1, Slc41a1, P2ry13, Grip1, Atf7, Nlrc5, Gm10557, Gm21092, Zbtb20,
Pde6c, Lrat, Gm4956, Stx7, Tfap2b, Slc6a8, P2rx7, H2ac19, Meis1, Rbm47, Sult1a1, Slc25a4, Mapk1ip1, Arhgap30, Scnn1a, Zbed6, Spatc1, Src, Ifi27, H2ac25, GM21897, Lilrb4b, Cbr3, Csf2rb, Neil3,
Sh2d4a, Mob1a, H3c15, Myo9a, Clmn, Pofut4, St6galnac2, Cntn1, Oas1a, Lbh, Fbxl22, Adh6-ps1, Tmem72, Dok6, Gpr137b, Drc1, Dennd4b, Il10rb, RP23-385G14.1, Ntn1, Gm42927, Ar, Fgfr1, Slfn2, Zkscan3,
Npc1, Asb2, Hivep2, Ldaf1, Trim30a, Ccrl2, Csdc2, Zfp488, Acvr2b, Zwilch, Pira2, Epb41l3, Dact1, Scn8a, Coro2b, Nupr1, Dnajc8, Phkb, Gm11400, Gabrb3, Them7, Neurl3, Gga2, Phkg1, Spag5,
Cadm3, Dusp5, Fkbp7, 4933411K16Rik, Mup21, Plscr2, Gm44715, Kbtbd11, Phf24, Trim56, Rtl5, Pdgfrb, Nudt21, Paip2b, Tchh, Gpx7, Plscr4, P2ry12, Adra2b, Smim11, H3c14, Zswim6, Dmrta1, Adamts13, Rab34,
Maml2, Tnrc6a, Ca2, Kcnk6, Sorl1, Tent5a, Cd83, Pth1r, Irf8, Tgfbi, Mndal, Ugt2a2, Slc37a2, Lcp2, Mup20, Tsc22d4, Slc9b2, Kcnj8, Pign, Bdh2, Maf, Dock8, Arhgap10, Med20, Rims3,
Gvin1, Prrx1, Ldhb, Tbc1d30, Filip1l, Zfp704, H1f2, Elapor1, AC182748.2, Acmsd, Tbl1x, Foxn3, Oxct1, Stab2, Cd300lb, A930004D18Rik, Dennd2d, Pot1b, Slc11a1, Slfn8, Zyx, Abcb1b, Rassf4, Pmp22, H2bc21

Down-regulated or lower (248):
Anxa4, Hr, Hint1, Emc7, Ttpa, Tmem183a, Nipsnap3b, Srp9, Mtnr1a, Gclc, Abraxas2, Tmem59, 9430038I01Rik, Pfkm, Farp2, Slc26a1, Eny2, Sirt5, Ppp6c, Slc67a1, Pgap6, Qpct, Sec62, Cdipt, Adk,
Cdc42, Cox15, Cldn12, Il1rap, Hsd11b1, Mid1ip1, Commd6, Nudt22, Vwa3b, Nus1, Rogdi, Gstm4, Syvn1, Blvrb, Amigo2, Necap1, Rida, Rxra, Pigk, Aqp4, Mpv17, Eps8l3, Ufm1, Magix, Mrpl40,
Pcbd1, Zdhhc6, Lrit2, Hebp2, Pwp2, Rnf5, Ide, Tmem126a, Pmpcb, Gpn2, Cystm1, Dcaf12, Hmgcl, Isca2, Rtn3, Ccdc171, Alkbh3, Ctps2, Nsmce3, Fkrp, Hsd17b7, Lman1, Hspa5, Plekhb2, Scrn2,
Echdc1, Mri1, Uchl3, Zwint, Snx7, Abcd3, Ocstamp, Agpat2, Ppp3r1, Tgds, Bcl2l2, Vps53, Gm2568, Itga3, Tmem128, Ppa2, Sugct, Tgfbrap1, Esf1, Zfp706, Rpl5, Tstd3, Tmlhe, Svip, Mmgt1,
Hmgb3, Pex5, Atp6v0a1, Ghdc, Abhd3, Nsmf, Impa1, Tfg, Slc49a4, Asns, Dis3l, Rdh14, F11, Zap70, Fndc4, Tfpi2, Sigirr, Selenoi, Mdfic2, Sdhaf4, Trappc6b, Wrap73, Cdc42se1, Tusc3, Pdlim1,
Exosc7, Aga, Ywhab, Cyp2j9, Serinc2, Srpra, Coasy, Arl8a, Pex7, Tmx2, Cyp39a1, Blmh, Gimap9, Mix23, Cdh1, Smim26, Ndfip2, A1cf, Dhrs1, Slc35a5, Klhdc10, Dera, Capn10, Rbks, Tmbim4,
Pon3, Amy1, Lrrc20, Rnf128, Bpnt1, Cltb, Smap1, Bsdc1, Tmem254, Abhd14b, Rmdn3, Nudcd2, Htatip2, Slc48a1, Yars1, Bhlhb9, Ap2a1, Vnn3, Kif1c, Gskip, Tmem38b, Elmo3, Mthfd1l, Mfsd6, Hyou1,
Idh1, Slc66a1, Sgsm2, Tgfa, Mars1, Ebag9, Nsf, Ccnf, Tigar, Slc17a5, Wrnip1, Itfg1, Arl6, Mink1, Bccip, Eaf1, Mlx, Glt28d2, Rps27l, Anapc2, Dpy30, Hs3st3b1, Pnkp, Hacl2, Umad1,
Rtl8b, Pabir1, H2az1, Pcbp1, Mapk8, Galc, Shpk, C1d, Perp, Tpst1, Khdrbs3, Spart, Uso1, Tmem230, Nab1, Prxl2a, Gm7666, Slc35f5, Chpf2, Mapkapk5, Znrf2, Rgp1, Zfp54, Cdadc1, Slc33a1,
Tmem102, Rnf7, Galt, Chmp3, Dnajc22, Cmas, Actr1b, Crip3, Spata22, C1galt1, Cox7c, Tor1a, Sephs1, Qrsl1, Fastkd3, Enho, Isoc1, Cyth2, Cox17, Fam234b, C1galt1c1, Dnajc3, Ceacam1

Gene set: Wild-Type Vs A1Cf Livers GSE108547 1
Study: GSE108547
